Organism: Homo sapiens
Source: Enrichr library RNAseq Automatic GEO Signatures Human
Set type: genes differentially expressed between conditions of a GEO RNA-seq study

Up-regulated or higher (250):
ABCA3, ABHD15, ABI3, ACOT1, ACOT2, ADAM23, ADGRA2, ADGRB2, ADGRL1, ADO, AHDC1, AJM1, AKAP5, AKR1C3, ANKRD54, ARF6, ARL4C, ATN1, ATP1A3, ATP6V0E2, AXL, B3GAT1, B3GNT7, BAG3, BCKDHB,
BCL11B, BCL9L, BFSP1, BMP1, BNC2, BOK, BRD3OS, CACNB1, CALHM2, CAMSAP1, CAND2, CAPN10, CAPN15, CCDC102A, CD160, CD1C, CD244, CD4, CD7, CD81, CERCAM, CH17-5A7.1, CHN2, CHST2, CIZ1,
CLCN2, CLEC10A, CLMB, CLSTN1, COL8A2, COPZ2, CRTC1, CXCR3, CXXC5, CYP2S1, CYP4V2, DAGLA, DISP3, DMPK, DOC2GP, DUSP14, EFNB1, EHMT2, EIF3EP1, ENC1, ENG, ENHO, EPHA2, EPHB6, ERBB2,
EXOSC6, FAM53B, FAM78A, FANCF, FBF1, FBXL14, FCER1A, FGF11, GALNT11, GATD1, GDF11, GIPC1, GIPR, GIT1, GPR162, GPSM1, GRAMD4, HDIP1, HIC2, HIVEP3, HOXB3, HUS1B, IFT54, IL2RB, IRF2BP1,
JAKMIP1, KCNC3, KCNK17, KCTD15, KDM2B, KLF11, KLHL26, KRT86, KTI12, LBX2, LCNL1, LIX1L, LL22NC03-24A12.9, LLGL2, LPCAT4, LRFN3, LRRC14, LRRC8A, MACROH2A2, MAGEE1, MAP3K10, MARCHF9, MARCKSL1, MEX3C, MMP23B,
MOAP1, MSX2, MXD4, NANP, NAP1L5, NCALD, NCBP2AS2, NDRG2, NHERF2, NINL, NIP7, NOL4L, NPIPA1, NPIPA7, NQO1, NRARP, NRXN2, NSMCE3, NUAK2, OLFM1, OLFM2, P2RY8, PACS2, PACSIN1, PATZ1,
PCBP4, PDE7B, PDGFRB, PEA15, PGRMC2, PID1, PJA1, PLEKHF1, PLXND1, PMP22, PMS2P2, POFUT4, POLR3H, POMGNT2, PORCN, PPP2R5D, PPP5C, PRR12, PRR5L, PRX, PYROXD2, RAB11FIP5, RAP2B, RASSF1, RIOX1,
RP11-1212A22.4, RP11-62J1.3, RPTOR, RPUSD2, RTKN, RTN4R, RUNX3, S1PR1, S1PR5, SAMD10, SBK1, SEMA6C, SEPTIN9, SERPINF1, SETD1A, SGSM1, SH2D1B, SKI, SLC25A30, SLC46A1, SLC4A3, SMAD7, SMPD3, SNPH, SNX33,
SOCS7, SOWAHC, SOX12, SOX13, SPAG8, SRGAP2D, SRSF8, SSBP4, ST6GALNAC6, SULF2, SYT11, TAF3, TBX21, TFDP2, TGFBI, TIFAB, TM7SF2, TMEM129, TMEM201, TPBGL, TPCN1, TPPP3, TRBJ2-2P, TRBV25-1, TRBV7-7,
TRIM46, TRIM8, TTYH2, UBQLN4, ULK2, USH1G, UTP3, VASH1, WDR81, XYLT2, YY1, ZCCHC18, ZDHHC8, ZFPM1, ZFTA, ZFYVE28, ZMYM3, ZNF358, ZNF574, ZNF628, ZNF689, ZNF703, ZSCAN12P1, ZSCAN22, ZSWIM9

Down-regulated or lower (250):
ABHD5, ACKR4, ACSL1, ACSM2B, ACSS3, ADAMTS16, ADGRG3, ADIPOR1, AFF2, AIG1, AKR1B15, ALOX5AP, ALPK1, AMPD3, ANKRD22, ANKRD30B, ANKRD30BL, ANKRD33B, ANTXRL, ANXA3, ANXA8L1, AP3B2, APOF, APOL4, ARFGEF3,
ARG1, ARHGAP24, ARHGEF26, ARNT2, ATP2C2, BAZ1A, BAZ2B, BBIP1, BMX, BSND, BTBD10, BTNL8, C10orf67, C3AR1, C4A, C6orf163, CASP4, CCDC125, CD177, CD55, CDKL5, CEACAM1, CEACAM3, CEACAM4, CENPM,
CHAC1, CHDH, CHMP5, CHPT1, CHRNA10, CHURC1, CLEC4D, CNTNAP3B, COL9A3, COPB2, CPNE3, CRIPT, CSGALNACT1, CSMD3, CTB-50L17.14, CTNNAL1, CYP4F2, CYP4F3, CYSTM1, CYYR1, DACH1, DAPP1, DCC, DDX60L, DEPDC1,
DHRS9, DPY19L1P1, DTL, DUSP13B, E2F7, E2F8, ENTPD7, ERG, ERGIC2, ERLIN1, EXO1, FAM151B, FAM47E-STBD1, FAR2, FBLN1, FBXO15, FBXO38, FER1L5, FGD4, FGF13, FPR2, FRK, FSIP2, GCM1, GLDN,
GPR141, GPR160, GRB10, GYPA, GYPC, HBD, HHLA1, HP, HS3ST5, HSPA4L, HTRA4, IGFBP2, IL18RAP, IL1R1, INAVA, INSL6, IQGAP3, ISG20, ITPRID1, KANSL1L, KCNE1, KCNV1, KIAA1958, KLF5, KLK2,
LIN7A, LMBR1, LONRF1, LPO, LRRK1, LYPD8, MAPK14, MMP9, MSR1, MSRB3, MT1F, MT1G, MT1L, MT1X, MT2A, MUC5B, MYO5B, NABP1, NBN, NEDD4, NEIL3, NME7, NOX5, NSMAF, NT5DC3,
NTRK3, NXF3, OLR1, OR7A5, ORM1, ORM2, PATE2, PATE4, PCBP3, PCOLCE2, PIGB, PIWIL4, PLA2G4F, PLD1, POTEI, POU5F1, PPEF1, PRDM5, PSG2, PSG6, RAD54L, RALGAPA2, RAX2, RBMS1P1, RBPJ,
RDH12, RGCC, RGL4, RMI2, RNF144B, RP1-179N16.3, RP11-368J21.3, RP11-455G16.1, RP11-536C10.3, RP11-8H2.1, RP4-673D20.3, RP5-1063M23.3, RPS6KA2, RYKP1, S100A12, S100P, SDK1, SERPINB10, SHROOM3, SKA1, SLC16A14, SLC19A2, SLC1A3, SLC22A15, SLC22A25,
SLC22A31, SLC25A13, SLC25A37, SLC26A8, SLC27A2, SLC4A1, SLC51A, SLCO4A1, SMAP2, SMIM24, SMPDL3A, SOX6, SP100, SPATC1, SPC25, SPNS2, SPRY3, SPTA1, SPTLC3, SRPK1, SSTR2, STAB2, STAT1, SVIL, TAFA2,
TANC1, TARM1, TBC1D8, TCN1, TEKT2, TLCD4, TMEM140, TMEM45A, TMEM92, TMOD1, TNFAIP6, TPCN2, TRIM9, TROAP, TRPM6, UGP2, VEPH1, VNN1, WDR62, XKR5, YIPF6, ZC3H11D, ZNF189, ZNF200, ZNF471

Gene set: Low-Dose Decitabine Immune Thrombocytopenia GSE154703 1
Study: GSE154703
